Organism: Homo sapiens
Source: Enrichr library LINCS L1000 Chem Pert
Set type: genes differentially expressed after treatment with a drug or compound
Resource: https://clue.io/

Up-regulated or higher (53):
SLC6A8 ARL4C SOX4 TCF7L2 DDIT4 LOC100505650 SLC5A3 CADM1 AHNAK2 EREG LUM ZNF91 ASPN RNF144A HLA-DPA1 NFIB CD36 RGS5 CHST2 SCD5 HOXA10 PAX8 MBOAT7 COL3A1 IGF1
EXOSC4 PTPRC PON2 PRDX2 BSG TSC22D1 PNMA8A GRB10 VGLL4 CDC42 XPO7 NOTCH2NLA DPM3 FUCA1 MXRA5 UCP2 SELENOP SPON1 MLLT11 SPARCL1 FTH1 EMX2 NR1H2 ZBTB20 CLU
FAM13A SPRED2 GULP1

Down-regulated or lower (73):
ACTG2, ACTN1, ADCY9, ALDH1A3, AMIGO2, ANPEP, APOD, AQP3, AUTS2, AZGP1, BZW2, C2CD5, CALD1, CAV1, CCDC92, CCN2, CD200, CEACAM5, CEACAM6, CITED2, COTL1, CRISP3, CSRP1, CSTA, CX3CL1,
DHCR24, DKK1, DLK1, DPYSL2, EDN1, EFEMP1, EMP2, ENG, FERMT1, FXYD5, HMGCR, HMGCS1, IGFBP3, JMJD6, KLF2, KLF6, KRT14, KRT17, KRT6B, LY6D, MAPKAPK2, MEF2C, MOK, MSMO1, MYC,
PHACTR2, PPBP, PROM1, PSPH, RAB25, RASA1, RHOB, S100A8, S100P, SERPINA1, SERPINB2, SERPINE2, SQLE, STC2, SYNM, TFF1, TFF3, TM4SF1, TPM1, TPM2, TXNIP, XYLT1, YBX3

Set: LJP007 HA1E 24H-SB-216763-10
